Organism: Homo sapiens
Source: Enrichr library LINCS L1000 Chem Pert
Set type: genes differentially expressed after treatment with a drug or compound
Resource: https://clue.io/

Up-regulated or higher (109):
AURKA BAG3 BCL11B BNIP3L BTN3A2 CCL20 CCND2 CCNG1 CCNG2 CD3D CD99 CDK1 CEBPD CHI3L2 CHN1 CHPT1 CITED2 CKAP2 CKS2 COL15A1 CRYAB CRYZ CTSK CXCL13 CXCL5
DAPK1 DLGAP5 DNAJB1 DRC9 DSG2 EFEMP1 EIF4B FOXO4 FXR1 GAS1 GATA3 GNAL GPNMB GPX3 H2BC12 H2BC8 HACD3 HECA HMGB2 HMGCR HOXC6 HSD17B11 HSPA1A HSPA4L HSPA8
HSPB8 HSPD1 HSPH1 IGHM IGSF3 IL2RB IL7R ITM2A JMJD6 KDELR2 KDM3A KDM5B KIF20A KRT19 MAGEA12 MAGEA3 MAGEA6 MAGED1 MAOB ME1 MMP12 MMP9 MXRA7 MYB NME4
NOTCH1 NUSAP1 NXN OSR2 P4HA2 PAK4 PCBD1 PECR PIK3R3 PLOD2 PRAME PRC1 PRKCB PROM1 PTPN13 QPRT RAB11FIP1 RASGRP1 RBM3 RGCC RNF44 SCUBE2 SERPINA3 SIK1 SOD2
STK26 TCF4 TMEM97 TSPAN13 UBE2C VNN1 WFS1 YKT6 YPEL5

Down-regulated or lower (88):
- ABCA8 (ATP binding cassette subfamily A member 8)
- ACADM (acyl-CoA dehydrogenase medium chain)
- ALDH1A3 (aldehyde dehydrogenase 1 family member A3)
- AMDHD2 (amidohydrolase domain containing 2)
- AREG (amphiregulin)
- AXL (AXL receptor tyrosine kinase)
- BGN (biglycan)
- CCL2 (C-C motif chemokine ligand 2)
- CCND1 (cyclin D1)
- CCNE2 (cyclin E2)
- CD36 (CD36 molecule (CD36 blood group))
- CDC7 (cell division cycle 7)
- CDH2 (cadherin 2)
- COMP (cartilage oligomeric matrix protein)
- CRIP2 (cysteine rich protein 2)
- DDB2 (damage specific DNA binding protein 2)
- DLX2 (distal-less homeobox 2)
- DUSP6 (dual specificity phosphatase 6)
- ELOVL1 (ELOVL fatty acid elongase 1)
- EMP1 (epithelial membrane protein 1)
- EPHA2 (EPH receptor A2)
- EPS8 (EGFR pathway substrate 8, signaling adaptor)
- ETV1 (ETS variant transcription factor 1)
- F3 (coagulation factor III, tissue factor)
- FHL2 (four and a half LIM domains 2)
- FOSL1 (FOS like 1, AP-1 transcription factor subunit)
- FZD7 (frizzled class receptor 7)
- GART (phosphoribosylglycinamide formyltransferase, phosphoribosylglycinamide synthetase, phosphoribosylaminoimidazole synthetase)
- GPR37 (G protein-coupled receptor 37)
- HBEGF (heparin binding EGF like growth factor)
- HDAC9 (histone deacetylase 9)
- HES1 (hes family bHLH transcription factor 1)
- HOOK2 (hook microtubule tethering protein 2)
- ID1 (inhibitor of DNA binding 1)
- ID3 (inhibitor of DNA binding 3)
- ID4 (inhibitor of DNA binding 4)
- IER3 (immediate early response 3)
- IFRD2 (interferon related developmental regulator 2)
- INHBA (inhibin subunit beta A)
- ITGBL1 (integrin subunit beta like 1)
- KLF10 (KLF transcription factor 10)
- LMNA (lamin A/C)
- LYPLA1 (lysophospholipase 1)
- MCM4 (minichromosome maintenance complex component 4)
- MRPL15 (mitochondrial ribosomal protein L15)
- MSLN (mesothelin)
- MYC (MYC proto-oncogene, bHLH transcription factor)
- MYO10 (myosin X)
- PCK2 (phosphoenolpyruvate carboxykinase 2, mitochondrial)
- PCSK1 (proprotein convertase subtilisin/kexin type 1)
- PDGFD (platelet derived growth factor D)
- PHLDA1 (pleckstrin homology like domain family A member 1)
- PHLDA2 (pleckstrin homology like domain family A member 2)
- PLAT (plasminogen activator, tissue type)
- PLEKHJ1 (pleckstrin homology domain containing J1)
- PODXL (podocalyxin like)
- POLD4 (DNA polymerase delta 4, accessory subunit)
- POLE2 (DNA polymerase epsilon 2, accessory subunit)
- PRSS2 (serine protease 2)
- PRSS3 (serine protease 3)
- PTX3 (pentraxin 3)
- RAB31 (RAB31, member RAS oncogene family)
- RBBP8 (RB binding protein 8, endonuclease)
- RFTN1 (raftlin, lipid raft linker 1)
- RRS1 (regulator of ribosome synthesis 1)
- RTN1 (reticulon 1)
- S100P (S100 calcium binding protein P)
- SCG5 (secretogranin V)
- SDC4 (syndecan 4)
- SERPINB2 (serpin family B member 2)
- SERPINE1 (serpin family E member 1)
- SLC20A1 (solute carrier family 20 member 1)
- SLC25A13 (solute carrier family 25 member 13)
- SLC7A11 (solute carrier family 7 member 11)
- SPOCK1 (SPARC (osteonectin), cwcv and kazal like domains proteoglycan 1)
- SPRY2 (sprouty RTK signaling antagonist 2)
- SPRY4 (sprouty RTK signaling antagonist 4)
- STK38L (serine/threonine kinase 38 like)
- STX1A (syntaxin 1A)
- SYNJ2 (synaptojanin 2)
- TFPI2 (tissue factor pathway inhibitor 2)
- THBD (thrombomodulin)
- THBS1 (thrombospondin 1)
- TIPARP (TCDD inducible poly(ADP-ribose) polymerase)
- TM4SF1 (transmembrane 4 L six family member 1)
- TNFRSF12A (TNF receptor superfamily member 12A)
- TP53I3 (tumor protein p53 inducible protein 3)
- UPP1 (uridine phosphorylase 1)

Gene list: LJP005 HS578T 24H-geldanamycin-0.37
